Gene list: CRCGN016_MCF10A.TP53.M_24H:A22
Species: Homo sapiens
Database: Harmonizome dataset Carcinogenome Chemical Perturbation Carcinogenicity Signatures
Description: melphalan 97.94 um perturbation at 24 h in MCF10A.TP53.M (Carcinogenome)
Set type: small molecule perturbation
Association: gene-small molecule perturbation associations by differential expression of gene following small molecule perturbation
Measurement: gene expression by L1000 assay

Increased expression (828):
TICAM1, TP53BP2, PTGS2, HMOX1, CXCL2, SPAG4, RELB, CEMIP2, IL1B, KCNK1, TNFAIP3, EDN1, PSMD2, ABHD4, FOXO4, CXCL8, IL1A, PMAIP1, IL23A, WIF1, SOX4, ZFP36, IL36G, ALAS1, NFKB2,
CHIC2, VAT1, SPRR2B, GNAI1, OXSR1, FBXL12, TOMM34, MCOLN1, LGMN, HERC6, LRP10, SAMD9, CXCL1, DUSP14, PRSS22, TXLNA, CXCL3, NRBF2, FAM53C, TBC1D10C, TNIP1, ZNF212, ISG15, NFKBIA, PAF1,
PARP12, PLAUR, IRF7, CRCT1, KLHL21, ATF3, CDPF1, MINDY1, CNRIP1, CASP7, TERF2IP, IP6K2, FASTKD5, TOR1AIP2, SLC2A6, DNAJB2, ULBP2, ETS1, CDK2, TMEM50A, ELF4, ISG20, RBM22, CCNE2, MX1,
ATP1B1, ARHGEF2, GLRX, ADO, MLLT11, IGFBP3, MISP, NECAP2, TUBB6, TDRD7, LOC122526780, MYBL2, GABARAPL1, TMBIM1, CDC25A, PLK3, ZC3HAV1, IFI27, ID2, GATA2, SLC35B1, SCRN1, INTS3, CYB5R2, ILK,
PANX1, OASL, HLA-B, CCL3L3, CANT1, LSR, TIMP2, SQSTM1, TRIM21, RMC1, ATP6V0B, ATG2A, MICB, IKBKE, FBRS, TNIP2, RIGI, FHL2, ARAP2, TNFAIP1, PI3, VPS4B, TEX10, CTSL, CLDN4,
SPRR3, STAT3, MARCKSL1, IRF9, RAP1GAP, GCC1, CHRNB1, CYTH2, TRAF6, CCL20, ZNF267, MTHFD2, GMIP, ADIPOR1, RFWD3, AEN, ATF5, IFIT3, YIPF1, HLA-C, ADAR, ARPC5L, FBXO46, SH3BP5, CCNE1,
STAT1, MAP7D1, IFI6, DNAJB1, RND1, DENND3, HERC5, TNF, CTSV, ADAM8, OAS3, RNF11, ICAM1, IFIT1, PRDX1, YY1AP1, CDC42EP2, UBE2A, IRGQ, DHX58, MTCH1, ST14, RFX5, CDK7, STAP2,
ECD, STX4, CSRNP2, SLC25A44, OAS1, KDM2A, F11R, IST1, CDS2, AKIRIN1, OAS2, MON1B, SENP2, NECTIN2, PLEKHF1, HSPA1A, KCTD9, SDCBP, NFATC2IP, QRICH1, IER3, MAP2K3, RSAD2, NUP62, RBM15B,
SETD1A, NPC1, ZNF761, MBD1, DDA1, TRIB1, KIF3B, TUFT1, HLA-F, CDKN2D, HSPA1B, CCDC93, STIMATE, ATOSB, RNF19B, KEAP1, STXBP1, SGTA, MARCHF5, HLA-A, EDEM1, IL6, RHOG, BPGM, MYD88,
ITPKC, STMN1, MFAP2, MAP7, IPPK, HLA-G, SLC8B1, KIF13B, CHUK, PBXIP1, DAPK3, ITPRID2, FBXO2, CMTM6, CHMP5, C6orf89, SNIP1, PLAGL2, RHOF, CBLL1, SEC61A2, POLD4, SPHK1, ZBTB39, RNF25,
ARHGAP17, EFNA1, IL1RN, IMPA1, ZDHHC18, MED17, R3HDM4, DYNLRB1, IGHMBP2, HCAR3, SEC14L2, SMG8, TGFB3, FXR2, CASP3, CDIPT, WDR26, ELOVL1, TNFRSF1B, UBR7, OPTN, TOB1, GBA1, PARP2, NCBP3,
IFT25, MANF, BIK, MNMIP1, SPRR1A, CLPX, PTCRA, BSDC1, DUSP5, RETREG2, TOR1B, MAGEA9B, IVL, KRT16, PHKG2, PGRMC1, TCIRG1, SH2D2A, STAU1, HBEGF, CCN2, DDX42, DUSP10, SASH3, MSX1,
BORCS8, SF3B4, DERL2, TMEM59, SKIC2, RECQL, EHD1, CHMP1B, IL36RN, CDKN2AIP, PRR13, BCL10, CDK9, BTG2, ADM, GADD45B, UPP1, HPSE, CYP27B1, APOL2, B4GALT4, SBNO1, CNOT9, TYK2, IL24,
TTF1, LAMC3, FDXR, ZC3H12A, ALDOC, NOSIP, GPR137B, CEBPA, TNFSF9, PRKCD, GNA15, HSPA5, P4HA2, IL22RA1, PLCB3, APOL6, FSTL1, MX2, SLC25A4, ASF1B, RNF103, TFE3, CDK11A, G0S2, MICALL1,
ECM1, LAMB3, RELA, SMNDC1, BNIP3L, TMUB2, CASZ1, DPF2, ZNF14, SPAG1, CXCL5, CRY1, SHFL, LOC124906748, RIOK3, SFMBT1, MEX3C, MYL9, PDLIM1, MAFF, RCE1, AMPD3, MIDEAS, NT5C2, CTSA,
ZBTB43, TJP1, CAVIN1, PSEN1, MAP1LC3B, CTC1, DKKL1, CCL4, SERPINB2, TRIP12, GNAS, TNFAIP8L2-SCNM1, KDM6B, SPINK1, APBA3, PIM2, CD2BP2, NRIP3, TGM1, FKBP6, NUDC, UGDH, HDAC7, ELAC2, SP100,
GCH1, KRT34, TMED1, CSF3, SAP30L, BCAS1, ERCC3, HNRNPH2, HSD17B14, ATG101, DSN1, ITGAV, CTR9, DEDD, BAZ1A, ABHD2, LRRC42, TBX3, CCNJ, BIN3, CD99, PLIN3, VCX3A, TOP1, PMP22,
EZH2, SLC20A1, FMR1, PLEKHM2, TCF15, PKP1, LOC127933115, TIPIN, ZDHHC13, MAGEA1, PIGT, ATG9A, RAB8A, IER2, CTNNBL1, APH1B, CHD8, PPIF, SDC4, EXOSC4, CHMP2B, IL3RA, CHAF1A, BNIP3, ATP6AP1,
CALCOCO2, CSF2, EXO1, TOPORS, TMEM41B, TNK1, LOC114841035, LPAR2, SH2D4A, GMEB2, HMG20B, IL17RA, NPY, RALA, IL12RB2, TDG, CACNB3, ARMCX3, COPB1, ISG20L2, VCP, CCNDBP1, RAB9A, MMP24-AS1-EDEM2, TMEM115,
SPTLC2, RTF1, EPHA2, RCBTB1, AP1G1, SUCO, CXCL6, KRT8, ACAA1, EFNB1, ZNF222, RABEP2, LAMC2, ITPKB, RAB11FIP1, ELMO2, TRIP10, DDX27, RAB11FIP5, SRRT, FAM174B, NDRG4, DAPP1, ARAP1, PTHLH,
EBI3, RAB25, EPHX3, BIRC3, CYTH1, SPATA20, SPATA2, DDX52, BRCA1, RBBP6, SMG5, TSG101, TRIM36, HEXIM1, KANK2, HDLBP, ADGRD2, TIMELESS, FRS2, GPATCH3, CDKN1B, SPATA2L, SLC31A2, MZB1, EVA1B,
DHX38, ZMPSTE24, IZUMO4, E2F1, CYB5R1, SF3B2, SRP14, ADPGK, KLHL7, GPS2, HDAC1, PAGE4, H2AB2, OGFR, PDCL, SPAG9, CYB5B, SAP30BP, BCOR, TBK1, RUBCN, GTF2E1, DKK1, DZANK1, SECISBP2L,
KHDC4, ABCA7, INPP1, PAOX, MYT1, FEM1C, GAA, PSMD4, PTPN6, HIF1AN, BRD2, MSX2, FAM222B, LGALS8, CCNO, SLC36A1, CHAF1B, DTL, WIPI2, STIL, TMEM132A, NEK7, IFIH1, RAB5IF, DHRS7,
PLOD3, CHMP1A, STAT2, DNAJC9, OVOL1, ZNF562, APOBEC3A_B, IFI35, WRAP53, EXOSC10, ARFGAP1, MELK, TENT5A, NFKBIB, MXD1, KLC3, UGT2B15, IRF3, MYO6, SERPINI1, FAM13B, DHX40, ERBB3, UBQLN2, GNG5,
DNAJA1, IRF1, KLHL26, RBM4, MKLN1, CCDC88C, SORBS3, SUPT5H, STAT6, PSME2, UBE2H, MAP1S, KDM5A, EGLN2, TSPAN15, GNL1, RNF220, FAM32A, LAMA2, GTF2F1, ATP6V1G1, FGF1, MYL6, SS18L2, CHAC1,
UBXN6, UBAP2, YPEL1, PPP4R1, FMNL1, COL5A2, PRSS3, PCBP3, CMTR1, AAMP, CERS2, GIPC1, SNX11, PLSCR3, MARCHF2, SNF8, PRPF4, ZFPM1, UBE2Q1, DONSON, KLK10, RNF40, EGFL7, ABHD3, FEN1,
ZNF200, INAVA, TGIF1, SLC35A3, SERPINB8, CWC25, PABPC4, PRKD2, KRT18, VCPKMT, PSMC3IP, SARAF, OSR2, EDC4, RHOH, DYNC1LI1, NIBAN1, ANKLE2, YOD1, PAFAH1B3, PGPEP1, RAMP1, NBEAL2, CASP2, PRDM1,
BMAL2, SNAPC2, WIPI1, IDH3A, PRRC2C, CDKN2B, ARID4B, FKBP14, SYNM, BRMS1L, PRCC, LRRC8E, IFIT2, EMP1, PRPF39, TRAF1, CASP8, TKTL1, ODR4, CGB8, ESYT1, ANXA5, MYO1E, SLC12A6, COCH,
ZBTB17, SLC2A14, FANCI, SPTAN1, FUBP3, NUP58, GOLGA8N, PAQR6, TRIM25, MAP2K1, KLHL36, SLC43A3, TBC1D10B, SAFB2, LUZP1, TNFRSF10B, TP53TG5, RHCG, CYTH3, JMJD1C, ACBD3, PLCG1, JMJD6, VSIG10, APOBEC3F,
RNF38, STK10, CLDND1, LIPG, IFIT5, TXNRD1, CYP2W1, BAX, RYBP, AQP9, SS18L1, RANBP9, FOSL1, CDC34, MKNK2, ERO1A, NINJ1, RLF, SERPINB7, ARHGEF18, TMPRSS11D, PPME1, KHDRBS1, KLK13, ENTPD7,
RNF34, AFG2B, GSDMD, SMPDL3B, FNBP1, AP5Z1, MOAP1, CSRP2, GINS3, COQ10B, IRF6, PPP1R16B, RMND5A, SNTA1, JUN, DDX60, RRAGC, LAMP3, CDR2L, SIPA1, PPP4R3B, TBCB, RING1, RTP4, RBM48,
IP6K1, TUBB4B, USB1, WDR44, DIAPH1, MAP3K8, OLR1, OCLN, CCS, ADA, EMC7, CCL18, HAMP, CCDC69, ZNF136, TACC1, AKAP8, ZFYVE16, ZNF668, SOD2, PTPRC, ULK1, TOX4, PPFIBP2, PRKCZ,
ASB6, CYP24A1, CCNL1, SFXN3, ASB7, ERVMER34-1, WTAP, SHOC2, CD37, PICK1, USP18, ZNF79, SLC44A1, SLC44A4, CADM1, RNF10, ELOA, ORC6, PRPS2, SPIB, TEX14, UBAP1, SRC, KLHL25, MSL3,
CMAS, CDKN1C, ZNF281

Decreased expression (1000):
MSRA, ASCC3, TIMM9, DDIT4, MSMO1, PGM1, TSEN2, INPP4B, RSU1, CASK, ITFG1, EPHB2, CCNB2, ANO10, CYCS, TKT, NIPSNAP1, PHKB, GALE, UQCR10, CDC20, PSRC1, RUVBL1, ELP4, S100A4,
MNAT1, MYC, DNAJC15, ATP5PO, HADH, BACE2, SLC35A1, RHOT1, NDUFS4, PPA2, APIP, GPHN, OXCT1, PDSS2, BLMH, PAM16, EIF2B3, SSBP2, EIPR1, TSC22D3, PTK2, CZIB, EEF1E1, WDR7, RBKS,
NHP2, PPARG, ARB2A, PYGL, DDX10, QTMAN, TRAP1, HSD17B10, DET1, NUDT6, PMM2, MKKS, TFB1M, MCTS1, NUP37, CDHR1, ATXN10, KRCC1, TOP2A, EBAG9, APBB2, VPS28, UFSP2, RPL10A, MRPL3,
ZMYM3, APP, BABAM2, TARBP1, ITGAE, GPD1L, RNF130, ATP5PB, ITGB3BP, EIF3E, DPH5, FARS2, LYRM4, KIAA0586, CHD9, COMMD10, EEF2KMT, DFFB, TMEM168, KIFBP, PTPRK, COPS7A, UBE2C, BIRC5, COPZ1,
DPYD, CADPS2, RABEPK, NARS2, TMEM109, TTC27, ADSL, COG2, HSD11B2, ELOVL6, RPL26L1, AURKA, HEMK2, PPA1, TPCN1, POLR3B, NIPSNAP2, NLGN1, BZW2, RMND1, ABCE1, LRPPRC, MRTFB, CCNB1, MRPL33,
WDR41, RNASE6, HEATR3, FIG4, NELL1, MRPS17, LARS1, SLC25A13, B4GAT1, DERA, NLRP4, CRADD, C1QBP, LBR, CEP83, MRPS33, IARS2, ALPL, MLST8, QTRT1, CSTF3, MAP3K4, MDFIC, MRPL48, ZBED8,
ANAPC1, LSM6, BUB1B, TRIB3, EPB41L2, PSMG1, GCSH, PLGRKT, MRPL58, LOC107986346, CCNA2, HPCAL1, PXMP4, ACYP2, PAAF1, FHIT, FIS1, AIMP1, AMMECR1, GTF3A, CENPA, PUM2, COQ9, SYNE2, NDUFA10,
TMEM39B, TTC28, FGGY, ERCC8, NBAS, BCHE, MPC1, APRT, MRPS27, DDX50, ZNF32, COA3, NDUFA6, EXOSC5, FCHSD2, GTF2H5, NME1, PMS1, FAT4, TRPC1, NTHL1, WDR70, FGL2, ISOC2, TOMM6,
RPIA, SPG11, APOO, ERI3, SPTSSA, HMGN4, METTL8, LRRC17, ACOD1, NUDT3, DNAJC24, ZNF83, PREPL, PRKAG2, FMNL3, ZMIZ1, HOXA5, TRMT13, SOSTDC1, ZNF280D, UGP2, TMED10, ATP5PD, PLA2G2A, GTPBP6,
TBC1D5, COX16, MPV17, COQ3, NCKAP1, CDKN3, DHODH, TRAPPC12, GSE1, TRAPPC2L, SLC16A7, ETFB, TIPRL, ARHGAP24, THOC7, HMGCR, MRPL12, ECI1, CDK14, METTL1, PIGF, CTNNBIP1, ZNF248, UROS, ZFAND1,
CENPX, ACO2, FCER1A, MAP2K5, ADORA2B, RAP1GDS1, ATRAID, SNU13, SCMH1, HIKESHI, NDUFB5, DENND1B, ZMYM1, ENTR1, ZNF514, EIF3H, CLEC16A, KIF4A, FAM114A2, MTA1, CSTA, DYRK4, TANC2, QRSL1, HDHD5,
RPGRIP1L, RUFY1, NECTIN4, SMYD5, COG7, SDHAF3, INSIG1, ZNF74, TMEM177, PCOLCE2, CEACAM8, RPL22, CEBPD, MRPS18B, UBE3C, ATG5, MID2, WDR12, ANAPC15, LOXL1, EXT1, MRPL19, RAD50, FAM216A, ARL2,
TMEM106B, GLYAT, RPS5, GIN1, PDSS1, DNPH1, RBFOX1, TRIM44, COQ2, KHDRBS3, BTBD2, EIF2D, DECR1, GPRC5C, CAMKMT, MPHOSPH6, GATB, MOCS2, IARS1, TSPAN4, L1TD1, EVL, HBE1, ARHGEF9, DGUOK,
BET1, SMYD3, TCTN1, COPS4, PI4KA, MRPL35, ACO1, SUMF2, RRAGA, PLA2G4A, PIBF1, DPM3, MAP3K5, ECH1, AP5M1, GFRA1, ANKRD6, BCAS3, FRY, GLI3, FABP1, OSMR, NR3C1, LSM2, AIMP2,
CSTPP1, MRPS16, MTREX, PSME3IP1, OSGEPL1, EIF4EBP1, COASY, CLOCK, PHB2, SLC38A6, NLE1, TMEM131, NIF3L1, STARD13, OXLD1, PLA2G12A, RAB31, CETN3, VPS45, SRD5A1, LIAS, MACROD1, MECR, MTHFD2L, RXYLT1,
SPIN2B, CRIP2, LOC124907782, HBG1, LRBA, EBNA1BP2, PEX6, EXOC2, DNAAF5, CNN3, MRPS7, BCKDHA, SCRN3, HDDC2, TMEM120B, PRMT3, PRR15L, RUSF1, RRS1, WWOX, SLC30A9, KYAT3, CANX, VARS1, KANK1,
CDH4, EIF3D, SLCO4C1, THADA, DECR2, NSMCE4A, RBMX, FCN1, ACTR1B, MANEA, DHPS, HOXA2, PPM1F, RANBP1, ZMYM4, NDUFA7, DGCR6L, ATP5MC1, MTFR1, CARS2, PAICS, NDUFB6, CUL1, SOX11, SLC25A5,
BRD7, NCAPD2, TCERG1, MARCHF1, UVRAG, NRP1, STN1, NTAQ1, DYNC2LI1, NBEA, PIGN, AARSD1, NNMT, CEP63, NOP16, MUC7, PUM3, GPALPP1, CETN2, STUB1, GHR, CD58, ATP5F1C, SLC25A11, ASPM,
EHBP1, NAV2, DDX1, STAU2, MYCBP2, PSME1, POT1, MAT2B, TMEM135, EML4, TRAF5, DNAJC11, JAG2, ACY1, OARD1, PUS7, DHRS4, PMVK, MRPL4, THSD4, MMP8, CDH6, MRPS35, BCS1L, ATP5ME,
EIF3L, RGS7, PUS1, RRAS2, MTIF2, SREBF2, NDUFS7, NAT9, MYCBP, VAC14, WDR3, CDC42BPB, ALDH3A2, SPA17, PTPRF, GTF2A2, ZNF322, RPP40, CEP170B, HMGA2, NAT10, TNFSF4, ENC1, PIMREG, KIF20A,
PIGR, PRKX, TOX3, DNAL4, SLC3A1, PTCD2, HSD17B8, METRN, PTTG1, VPS26C, MRPS10, PECR, SLC25A12, SNRPA, ALG6, NFU1, FBL, PYCR1, SCARB1, FAF1, ARHGAP15, ACP6, DTWD1, ICE2, TCEAL4,
DIAPH2, DCTD, NDUFAF4, MLH3, UBE2V2, FDFT1, RAPGEFL1, ACOX2, SRP72, JADE1, RPAP1, AGPAT1, CRMP1, CAV2, PRB3, OXSM, ALG5, SHROOM2, PRR7, CPLANE1, RNF103-CHMP3, FTO, RAI2, DLGAP5, LOX,
WASHC3, TBC1D22A, HSDL2, G6PC3, ARHGAP5, GATD3, XRCC6, LSM4, THAP11, MDH1, UQCRC2, SEC61G, COA1, RPRD1A, RAB38, MICAL3, ZNF274, EFEMP1, ZNF580, NUDT13, FASTKD3, TRMT61B, ASXL3, RBX1, BNC2,
NUSAP1, CNIH1, LIPT1, MDN1, ZBTB16, GEMIN2, UTRN, ATIC, SRD5A3, OGDH, ANKRD17, PPP3CB, HCFC1R1, SARS2, SLC22A4, AKAP11, CLEC10A, SMARCB1, ZXDC, DEFA6, GTF2IRD1, ZMAT5, NDUFA3, CENPM, F2R,
FAAP100, SCGB1D1, CAPN15, AK4, RRP15, HMMR, SLC37A4, PARK7, PTPN4, ENOPH1, MAPK9, FABP6, TMEM267, MEMO1, MMS19, PCCB, CABIN1, NUDT2, COXFA4, COX11, ROS1, KYAT1, WDR5B, MAK16, TNNT1,
CLDN16, ADGRL3, MSH5, DIP2C, NCKIPSD, SCAPER, FBXW4, ST8SIA3, FBXL7, COX10, ACSL3, CDKAL1, ECHDC1, REV1, CDK4, FCRLB, SMARCAL1, EPRS1, WDFY3, VWA8, ARL4A, TMA16, ATP5F1A, TRDMT1, TAB1,
LDAH, ALG11, RIOX2, B9D1, TTLL12, BLTP1, KIAA0408, SLCO2A1, OLFM4, CALB2, SGMS1, AUH, ACOT13, CBFA2T3, TRHDE, MCTP1, RTL8C, DUS4L, MRPS22, RABEP1, GEMIN6, CYP2F1, KLHL22, LETMD1, ERI2,
ABLIM3, MAD2L1, YARS1, COX5B, POLR2G, ZMYND11, SUPT3H, MAPKAPK5, MDH2, NUBPL, UNC50, BCCIP, COA4, ZNF385D, AUTS2, TMEM14B, PLK1, GMDS, URB1, HOXA4, USP13, IPO5, MRS2, LAIR2, DEFA5,
NME8, MSRB2, PFAS, ZNF23, OCRL, DEPDC1, ZNF606, TMEM126B, COX7A2L, ARL6IP4, RTN1, CHRDL1, ZNF280B, RYK, SENP7, MS4A6A, DLK2, SRBD1, CYFIP2, FLOT1, NDUFS6, STX8, HOXB9, CCDC47, TYW2,
POLR3K, NDUFB3, KIF18A, PSMD14, WDR74, CHEK2, ACTR3B, MRPL42, FKTN, EP400, RPRM, ESD, ELAVL4, CUX2, TOGARAM1, CTDSPL, EGFR, PDHB, STATH, GFUS, PRKAR1B, MBNL2, PRUNE1, HS2ST1, ARFGEF1,
SF3B5, CDK19, KAT2A, RNF167, FASTKD1, ATP6V1B1, NAA10, NANOG, MAN1A2, THAP7, MGAM, MIOS, RPL14, TRIM27, HSPA12A, SKIC3, ZNF33B, SCCPDH, RSBN1, FKBP5, PTPRU, SARS1, PARD3, TCEAL1, ECHDC3,
HEMK1, LARP1, SEPTIN10, RSL24D1, TIMM8A, CRIPTO3, DCT, RPL39L, LYRM9, SNX5, HGH1, CLEC4A, FCER2, CCT6A, CSPG4, PTPRZ1, LOC128966622, GDF9, NLRP2B, EBF2, MRPL40, ZNF277, PKP4, ARL15, ARID5B,
CNBP, PUDP, MRTO4, SRPRB, MSH2, TBCA, BMPR1B, NPM1, MON2, RWDD1, DNAJA3, TMT1A, MRPL23, NEUROD1, FKBP1C, RPL29, TNS2, LOC124907012, ABCB7, UCHL3, NME4, FRRS1L, EIF3K, MTX2, PLPPR4,
SLC17A3, SNX17, FGD1, RIDA, UGT2A1, TPK1, FAM20B, FAT2, RNF146, PSMA2, PRMT1, ZNF467, PID1, ZNF76, NOL11, RPL15, SCN8A, DDX41, SUCLG2, PRB4, TRIM2, ARFIP1, ETV1, TXNRD3, SYNPO2L,
KRT10, SLC17A1, FAM193B, ELAC1, TFEC, AMZ2, PARPBP, ORC3, AP1AR, RIT2, S100A9, CCDC91, GPSM2, FHL5, NT5E, ENY2, H2AJ, TTC19, IL13RA1, COX7B, COPS6, IPO8, TRIB2, LOC128966610, CKS1B,
ITGA10, ICE1, CRYZL1, TCEA2, ZNF692, THTPA, PCSK1N, STOML2, SIRT5, DCX, FBXL2, SCAP, WASF1, NUP133, COMT, NFE2, ATP5MC2, WDR77, HBD, TSPAN12, UIMC1, GALNT12, ENO1, EXOSC8, CPED1,
SLC38A10, ORC4, ATP1A4, DPY19L4, PARL, PDCD2, KLHDC3, ITPA, PCCA, VEGFB, MS4A3, GET1, CENPF, YIF1A, APEX1, NCS1, NDUFS1, IGFBP5, MB, RALYL, MPST, SLC2A4RG, ERAP2, SLC10A2, TNNI2,
RPS11, NMRK1, RPA3, FXYD6-FXYD2, SKIC8, FJX1, MAPK10, ZNF354A, CUBN, ASB13, PPP1R14B, KDM7A, KDM4C, AOX1, CBX7, MAP2K4, TCF21, ANAPC10, PYCR3, KCNJ1, C1GALT1C1, IPO7, VAV3, GPS1, SEPHS1,
MYCN, CD200, ARSJ, SIDT1, NUCKS1, PLCB1, B3GALT2, GALNT11, RSAD1, HSPD1, AGMAT, CBY1, THG1L, B4GALT6, BRSK2, IRX5, UST, DPPA4, NMU, SPPL2A, LGALS12, UQCRB, GDI2, ARMCX4, UBA5,
APOOL, GNPAT, ANAPC13, FZD4, THEM6, PGLS, TTC3, GART, HAVCR1, PAIP2B, CDK10, MLYCD, SLC5A1, GALK2, TMLHE, NMD3, NFIL3, FAH, TBC1D16, FASTK, ZNF16, PACS2, PRKDC, HSPBP1, TRIM39-RPP21
